Gene list: NRAS KD human GSE12445 sample 2376
Species: Homo sapiens
Database: Enrichr library Gene Perturbations from GEO
Study: GSE12445
Set type: genes differentially expressed after knockdown, knockout, mutation or overexpression of the named gene
Resource: http://www.ncbi.nlm.nih.gov/geo/

Up-regulated or higher (195):
RPL35, WASHC2C, NUCLEOLIN, ARL6IP1, DBI, GPNMB, FTL, RPL3, RPS15A, HINT1, SASH1, NPC2, NUCKS1, TALDO1, TMEM59, RPL32, CDKN2C, CSTB, ATP6V0C, RPL38, CCNG1, MSMO1, GNAS, GDI2, EIF3E,
RPS24, SLC35E2B, RPS15, GSTO1, TRIP12, RPL37A, ACOT13, MTCH1, HLA-B, MICU1, ARMCX1, GABARAP, RPS16, COX6B1, HMOX1, RPL34, ATP6V1B2, NOP53, RPL10, CLTC, TCEAL9, FAM21D, CENPF, KIF20A, COX8A,
ATP5MG, COX6C, INPP5A, H1-10, SH3GLB1, RPL13AP6, RPS7, LASP1, FTH1, H3P6, FOLR1, ANXA2, SNRPD2, SNRPD3, RPL31, RPS3A, SOD1, IRS2, ZDHHC6, CCT4, GSTM3, LRRC47, TNS3, EEF1A1, F8A1,
DAZAP2, CLTA, RPL18, ANP32B, TXNIP, HLA-A, TOMM7, UQCRFS1, ARMCX6, RPL37, RPSA, RPL27, COL1A2, TMSB10, SEPTIN7, COASY, UGP2, GSTP1, TKT, HMGB2, LGALS1, NACA, PTTG1, RPL4, UBB,
PPIF, ATP5PB, RPL19, RPL12, ATP6V1E1, GCLM, TGFBR2, PSMB1, UBA52, RPL7A, HSP90AA1, MYL6, POMP, CCN3, ATP5MC3, B2M, RPS3, UBE2E1, COX7B, FTH1P5, RPS17, GUSB, CSRP2, CMTM6, GABARAPL2,
PRDX1, KPNA2, COXFA4, PSMB6, PABPC1, RBMS1, AKAP12, RPS13, RPL29, UQCRB, COX4I1, RPL23A, RPS14, RPS28, HSPB1, RPLP2, RPL9, EPS8, MYL12B, GPX4, HLA-C, CCNB2, RPS23, RPS27, COX6A1,
HSD17B10, NCOA4, CKS2, RPL21, PTMAP5, SEC61B, LAMTOR5, AP2S1, RPS29, MAP7D1, NFKBIA, RPL13A, RPS20, RPL22, PGAM1, SRP14, RPS19, RPL27A, BEX3, HUWE1, PSMD6, PLP1, MAGED1, MORF4L2, CTSA,
PSMD8, CCNI, DHRS3, SDCBP, GYG1, MDH1, GTF2IP1, RPL36, OSBPL9, TXNRD1, RPS9, AARS1, EEF1A1P9, RPS2, EIF4A2, ATP5PD, NUP153, CHMP2A, UBC, CITED1

Down-regulated or lower (405):
TUBB, HK1, FHL2, GMNN, CALU, TEX30, CLIC4, EIF5A, IER3, RPL30, CANX, STARD7, LRRC59, NDUFB6, CHRDL1, BIRC2, HNRNPA2B1, EIF4G2, RND3, PABPC3, TBC1D4, KRT18, GNG5, ALDOA, MT1X,
HSPH1, WDR77, MGLL, CEMIP2, EMP2, SERPINE2, TUFM, CCN2, C6orf62, MCAM, CCT3, GSN, CHSY1, RAB5C, STK24, TRA2B, RPL11, CYC1, PTS, NME1-NME2, GNG12, BLOC1S5, TRPV2, ENO1, RRM2,
NME1, PPP1CC, IARS1, COPB1, FABP5, H3-3B, PRNP, DYNC1I2, HIF1A, YWHAE, CSRP1, PARK7, KCNN4, LOC100507328, ACTN1, UTP6, LSM7, RAC1, PFN1, SCHIP1, TIMP3, DYNLL1, ATP1A1, H2AZ1, HNRNPR,
SPRY2, IGF2BP2, SLC39A14, DDX5, UBL3, GRPEL1, UBE2M, BAMBI, POLE3, DYNLT3, PRKAR1A, KBTBD2, DUSP5, MAPK1IP1L, DUSP6, ODC1, AP1S2, ADGRG1, PLP2, REXO2, STXBP1, MT2A, PLOD3, CAP1, SEH1L,
CAD, PALM2AKAP2, HMGN2, MXI1, IFRD2, EIF6, TSLIG3A, LAMC1, GDF15, RANBP9, MT1G, METAP1, NUTF2, MRPL33, SACS, LDHB, SRP9, MRPL3, MORF4L1, C8orf33, DUSP4, ARCN1, RHOA, TUBB3, YWHAZ,
TOPBP1, ABCD3, SINHCAF, RHOC, EBNA1BP2, SFRP1, PHC2, S100B, HSPE1, CDK2AP1, HDGF, PYGB, NOLC1, MMADHC, IRAK1, GAPDH, SH2B3, PSMA5, SDC3, NRAS, VBP1, MOK, CBX1, MT1E, PPIB,
TFAP2C, FST, PSMG2, PTGES3, CLDND1, DLD, HLA-DRA, DCTPP1, HNRNPA1, SLC20A1, HPRT1, ACTR2, CIAO2B, ARF4, CYB5R3, PLK1, CD74, HDAC1, HMGA1, ATP5MJ, YME1L1, PLAUR, GAS7, PPIA, HNRNPA1P10,
NDUFC1, RPL8, SNX10, XRCC5, CLIC1, SLC25A3, ZWINT, TFRC, ARPC2, NEDD4, CAV1, PHLDA1, SPRY4, NBPF10, ATIC, LDHA, SMURF2, TUBB4B, CYCS, NEK7, EIF3B, B4GALT5, ACTB, PHLDA2, ATP5PF,
ENOPH1, SEC31B, INPP5F, MREG, ACSL3, SNRPB2, PTPRO, SRM, COX7A2L, EIF3G, ACTG1, CERS2, CAPRIN1, DPY30, PFKP, PCNA, JTB, IER2, PXDN, TUBA1C, MSN, TM9SF3, LIF, SGK1, TOMM6,
AKT1, PACSIN2, PSMB4, TOR1AIP1, RPLP0, ACTR3, WWTR1, SEPTIN2, HSPD1, S100A10, GOT2, NAA50, GHITM, TPT1, ZCCHC24, SRSF2, MITF, SETP4, TUBG1, QDPR, RPF1, YWHAB, HNRNPAB, COX7A2, PSME1,
PRMT1, UQCRC1, DKC1, DDIT4, UXS1, ITGB1, SERPINH1, PSMB7, CEMIP, SLC39A6, RBBP4, EIF1, ATP5F1B, FXYD5, NOP10, IL24, SLC38A2, EIF3CL, TMX2, LIMA1, FN1, FZD7, CD200, SMTN, HLA-DRB3,
PMP22, HPCAL1, TMED5, RLIM, FOSL1, TPM1, NPTN, TM4SF1, MAPRE1, DAD1, MAFF, KDELR2, BTF3, MTHFD2, TUBA1B, POLR3K, TMSB4X, CCND1, OTOR, PEA15, LPXN, PSME3, CFL1, ZMPSTE24, SET,
CDK1, IMPA1, IFNGR2, FAM120A, RPS5, HLA-DPA1, SLC25A32, HSPA8, BZW1, EHD4, MT1HL1, NT5E, MRPS35, ETF1, RANBP1, TMEM248, MYC, CNN3, TSPAN14, FBXO7, HDAC2, RBBP7, FNDC3B, LGALS3, CCNB1,
AP3S1, DDX39B, THBS2, RACK1, AXL, ATP1B3, VDAC1, SSR1, GPRC5A, SELENOT, CMC2, EEF1G, NBPF15, DPYSL2, AATF, MCM3, CAPN2, HNRNPH1, C1QBP, COTL1, PTDSS1, EPHA2, UFC1, TCEA1, DNAJC7,
ALDH1A3, LAPTM4B, ARPC1B, ZYX, CCT2, BZW2, RPS4Y1, VAPA, ZNF207, CSDE1, NHP2, TNFRSF12A, GGCT, FKBP1A, TGOLN2, EEF2, TRMT5, GULP1, EIF4A1, MXRA7, MEX3C, ZNF706, ARHGDIA, ATP5F1E, DIABLO,
PSMA1, ABCF1, S100A6, CCNC, ACSL1, CCN1, PNO1, ACOT9, PITPNC1, NQO1, MRPL17, MRPL15, RCAN1, S100A1, DDX21, RAP1B, IMPDH2, U2AF1, DRAP1, ILF2, WDR1, CSNK2B, NDUFAF4, MARCKSL1, TUBB6,
PXDC1, CCDC86, TUBB2A, SAT1, GLRX2
